# BRD-K19752998

Organism: Homo sapiens
Source: Harmonizome dataset LINCS L1000 CMAP Chemical Perturbation Consensus Signatures
Set type: small molecule perturbation
Association: gene-small molecule associations by differential expression of gene following small molecule perturbation
Measurement: gene expression by L1000 assay

Increased expression (187):
MSRA, ADGRA3, PIK3C3, MFSD1, PPP1R9A, NPL, WDR45B, DENND2D, BTN2A2, TBC1D9, VEGFA, GNAT3, CPM, CADPS2, TNMD, PRSS16, SOCS6, UGT8, TMEM144, MAPK1, MMP8, EEF1A1, ENOSF1, HFE, MMUT,
GOLGA6A, KCNJ2, MOG, ARSB, GATAD1, SHTN1, TLR1, ATG14, NAIP, CD63, ARG2, LONP2, PIK3R3, KRABD4, RPL37, PCCA, SLC35E3, GSAP, NRN1, CREBL2, RPL37A, HSD17B11, ACO1, CPQ, RGL1,
ZFPM2, CPED1, MED21, TBC1D15, MMP16, USP14, CLEC5A, PYROXD1, TMEM50A, MYL6, CSAD, RAB5B, SFI1, WDFY3, TRIM44, THUMPD1, MCTP1, FLCN, TWF1, PYHIN1, EEF1AKMT3, AUTS2, CSN1S1, EGLN1, TMEM254,
IL18RAP, P2RY13, FPR3, CLN8, CSRP2, MRAP, PRRG4, SKAP2, DYNC1I1, LINC00667, GK3, MOBP, ZER1, FAABTP, ADAT1, GSTT2, NRIP3, BCHE, TRMT2B, PSD3, MCM9, ACSM3, STX4, ANXA7, PLA2R1,
TBC1D19, EIPR1, DPP8, F3, LMF1, MTMR8, LRRC49, ECT2, HAO2, TGFBR3, AP1AR, CLIC2, RAB33A, RAC1, MANEA, ZBTB16, CTAGE1, CDC5L, NR0B1, TXNRD3, FAM204A, GCLC, RNF170, SRPK1, SYF2,
PLPPR1, M6PR, AGA, RAB36, SIGLEC1, TSPAN13, POLR1HASP, AMPD3, TCL1B, CEACAM8, PGLYRP1, POU4F1, AP3M2, LEPROT, OR2B6, FBXO5, TAS2R8, RP2, MYEF2, KLHL22, BTN1A1, LALBA, ETV1, RPS18, PTGDR,
RRAGC, CA8, BTN3A3, FOLH1B, OPA1, KCTD3, HGSNAT, STK32B, ATP6V1E1, CSN2, TTC28, FMO1, TOPBP1, TCEAL1, GNG11, COA1, ABHD18, MAGI2, ZNF84, SEPTIN4, FBXL5, TBC1D30, ZNF74, LGMN, NOTCH2NLA,
TMBIM6, BTN2A1, LEMD3, SCAMP1, VDAC3, APTX, RNF125, SYNJ2BP, NAV2, NUP42, THAP10, METTL9

Decreased expression (377):
ZNRF4, BAK1, FUT7, TACR3, PDE6G, SOCS7, PYY2, ZFTRAF1, GSK3A, SMG5, RFX2, SNAI1, TOM1L2, PDGFB, HNRNPUL2, MRPL12, ARHGEF1, NSMF, TULP1, P2RX3, GSDMD, SPAG8, PHF7, HRH2, MYO9B,
PRMT2IP, LTA, TRAF4, COL4A2, CATSPERZ, DOK4, CNOT3, MGAT4B, HTR3B, DUX4L8, GRIK4, SURF2, KIF1C, TPSD1, GJA8, HNF1B, PPP6R1, SIT1, IL22RA1, ADISSP, IFI30, ERCC2, PSMD4, ZBTB32, DMAC2,
DDX51, GUCY2C, TGIF2, BOP1, TMEM259, RBCK1, MYBL2, PRMT1, FAM30A, FLNA, RGS14, FSTL3, GIP, RASSF7, OXT, LILRB3, STX10, NPM3, HTRA2, KCNS1, MAB21L2, SYMPK, ZNF79, BICRA, ZNF324B,
HR, PTGER1, TERT, PRDM9, MISP, EPHB6, NCLN, NR6A1, MAP4K2, XRCC3, PDZD7, CARM1, ISOC2, PIN1P1, MAL, LCT, MGAT5, SLC13A4, PAX7, HMHB1, KDELR1, CBX4, HS6ST1, CAD, ARMC6,
ANXA6, RAB3IL1, CDR2L, HEYL, CDX2, HOXC13, ARHGDIA, APEH, DGAT1, PYY, CALM3, DAG1, CSK, BTNL3, CCT7, MYO15B, TOP6BL, ARID3B, OR2H1, UBE2M, CD99, DUSP2, ZBTB7B, MKRN3, ODF1,
TNNC1, CPSF1, UBE2S, DHX34, WDR62, PRMT7, SGCA, UCN, AICDA, AGPAT2, GPR35, MGAT3, PRR34, ACOT8, EXTL3, GCNT4, PRDM12, MRC2, PNPLA6, SHARPIN, JPT1, SST, MAP2K2, TNK1, MMP17,
CHGB, HSF1, CBX2, TBKBP1, USP19, PRB1, POU2F2, GRK2, NMRK2, ATP1A3, STRN4, ST6GALNAC4, GPRC5C, OTOF, ABHD8, B4GALT7, DDX31, ESRRA, PALLD, PLEC, BARX2, UROS, ABCD1, APH1A, KLF15,
TMSB4Y, FRS3, OBSCN, CD3G, BCAS4, HOXB1, KLHL1, TRIM28, ARMC7, SH3BP2, LFNG, CAPN10, PEX5, KCNAB2, CARD14, KRT16, FGF6, ABR, NOC2L, SMG6, SUPT6H, C8orf33, PPM1G, ITPRID2, ACTL7B,
KLK15, THAP4, MBL1P, FBXO24, NBEAL2, GFUS, HGH1, DENND1C, GBX2, EPPK1, ATP5F1D, NUP188, CLPP, FNDC11, SPPL2B, BMP10, SRM, ZYX, AKAP4, SLC9A3, LIMK1, PRB3, C1orf35, TAF1C, DDX49,
ZC3H3, GPR37L1, RRP9, PPP1R13L, TMEM160, CRLF1, CCDC70, ALPP, GNAI2, TNNI1, CDHR5, SCRIB, AANAT, PRDM11, WDR55, SLC43A3, PKMYT1, PPP1R14B, GJB4, CACNB3, LIMD2, HDHD3, LIG1, CEP85, PTCRA,
COL5A1, DBP, PRR7, DENND6B, SPTAN1, CLPTM1, PITPNM1, OGFR, PPP5C, NOP56, NTF3, SLC35C1, BRMS1, GMDS, GJD2, HIGD2A, OR1D2, CYP4F12, GRINA, IL21R, NCR2, ACOT7, CEBPA, MYH6, GRTP1,
KPTN, OPRL1, CLPB, MAP4K1, GLRA2, CACNG5, ZNF428, SSUH2, ITPK1, RARG, KLF13, PNPO, CHRNE, KCNK5, MBD3, NEUROG1, PHKG1, WDR1, PCDHB6, TGFB1, PRMT5, SPANXD, AVP, PWWP3A, BAX,
TNFSF9, GRIN1, KDM5C, KCNH4, MRPS12, EVL, POFUT1, EEF1A2, GUCA1B, TFF2, KLK14, GMPPA, SLC39A4, SAMD4B, ABCA7, ADAM19, NOVA2, CLDN9, ROBO4, KCNQ3, PRRG3, CTSD, BPY2, CLTB, ILK,
CACNB1, NDST1, CREB3L1, CDK9, NOP14-AS1, CD151, MAP3K19, CTSZ, AKR1C2, MAZ, IHH, MAPK4, RPIA, PEX16, POLR2E, ATAD3A, EPS8L3, LILRB1, CACNA1S, TNS4, AEN, GPC1, TRHR, FBXL6, ELK1,
MELTF, PLPPR3, BLTP2, MDFI, TGM5, OXCT2, KANSL3, RNF126, GNB3, CCT3, TUBA4A, IRF8, PSMF1, SPOUT1, PCDHB3, PRKCG, CDKN2B, CD1D, SSTR5, MYL7, LRRFIP2, TSPY1, ATP13A2, AKT2, LRCH4,
SLC17A9, BCL2L11
